Ramipril-1500 mg/kg in CMC-Rat-Kidney-5d
Rattus norvegicus, Enrichr library DrugMatrix

Set type: genes differentially expressed in rat or human cells and tissues after a compound
Resource: https://ntp.niehs.nih.gov/drugmatrix/

Up-regulated or higher (378):
Rpp14, Hnmt, Anxa1, C10h5orf15, Psmb7, Cstb, Pdcd2, Lyplal1, Cdc50a, LOC685548, Selenoh, Atp5mc2, Tnfrsf12a, Kcna2, Xpo1, C5h1orf174, Adamts1, Hikeshi, Babam2, Hif1a, Gstm1, Gsta3, Tmem252, Fam76a, Sult1c2a, Slco1a8,
Chd1l, Tarbp2, Mrpl32, Rbbp7, Nae1, Arl1, Mrps23, Apcs, Apoo, Fahd2a, Glrx3, Tmem14c, Sar1b, Brox, G0s2, Kifc1, Fbxo22, Cldn3, Eef1b2, Hypk, Gchfr, Nifk, Rpl35a, Tmem208, Defb1,
Mrpl15, Ltap1, Scoc, Timm8a1, Tbce, Macrod1, Nubp1, Tmem256, Psma4, Chrac1, Chmp5, Cdo1, Tsku, Atp6v0b, Pgcka1, Nfe2l2, Pecr, Acadl, Lamp2, Timcc, Cox7b, Washc3, Ndfip1, Hadh, Ca2,
Skic8, Pdcd6, Cog2, Chchd3, Ftcd, Zfp638, Hspe1, Hdip1, Ephx2, Dnajc15, Ogfrl1, Aspa, Abcb6, Uqcc2, Atp5mc1, Tmem134, Chpt1, Churc1, Gnpnat1, Eif2s1, Fth1, Dstn, LOC690109, Lyz2, Mif,
HIST1H4B, Rps11, Ythdf3, Rhoc, Sephs2, Sorbs1, Slc22a12, Bri3, Mrps31, Adtrp, Actl6a, Cfap20, B3galnt1, Pfdn5, Rps17, Dpyd, Hspa5, Odc1, Adhfe1, Dnpep, Tmem11, Ndufv2, Psma5, Rbm3, Pfdn2,
Gadd45a, Eif4a1, Hprt1, LOC494529, Atp5f1c, Sub1, Thnsl2, Fgf9, Trpm7, Ntmt1, Ndrg1, HIAT1, Pnpt1, Ndufb8, Ldhb, Dusp7, Selenop, Ankrd13c, Rab11a, Ethe1, Tmem205, Rin2, Nme2, Stard10, Tfam,
Slc22a1, Rbis, Pnrc1, Prpsap2, Cdh1, Txnip, Rps7-ps20, Arf4, Plpp5, Memo1, Per1, Psph, Jun, Txn1, Rpl39, Med21, Tmem183a, Cox7a2l, Fcgrt, Rpl32, Mrps33, Slc25a25, Pacc1, Tmem223, Habp4,
Auh, Commd6, Pabir1, C5h1orf210, Hspa8, Glul, Ggh, Crb3, Rps3a, Pts, Rab29, Cebpd, Itprid2, Cmbl, Decr1, Acat1, Tbca, F3, Uba3, Sertad1, Eif2s2, Psmb3, Rbm18, Hmgb1, Cct2,
Tgif1, Tyrobp, Arid2, Oplah, Ldhal1, Slc38a3, Gclc, Isca1, C1h11orf58, Timm10, Trir, Yipf5, Kgd4, Tsc22d1, Yrdc, Polr2g, Eif4e, Ndufs6, Tmed7, UGT1A6, Mrps7, Cbr4, Col4a5, Ciao2a, Lcp1,
Amacr, Uba2, Sod2, Rpl23, Gpbp1, Gclm, Tmem150a, Txndc12, Lactb2, Ces1c, Ywhae, Fxyd2, Uqcrh, Fmc1, Crem, Cyp2e1, Rida, Enpep, Mrpl53, Gsr, Tmbim6, Ubl3, Aldh6a1, Ivd, Rbp1,
Rab5if, Krcc1, Lsm5, Tgoln2, Pdcd6ip, C1galt1c1, H1f0, Zc3h15-ps3, Klf6, Bsg, RGD1565157, Rnf139, Gpx3, Arl6ip5, Depp1, Emc3, Prodh2, Gamt, Ugp2, Klk1b3, Tpd52l2, Ren, Ripk4, Rpl13a, Aadat,
Ncbp1, Comt, Mrpl9, Vmp1, Cxcl10, Psmc2, Dcn, Bpnt1, Grpel1, Eci3, Mtss1, Lama1, Ifrd1, Psmb4, Cltrn, Srsf11, Pcbp1, Hsd17b10, Uqcrc2, Btg2, Id2, Ninj1, Rps5, C18h18orf32, Umod,
Rpsa, Lypla1, Gnmt, Dnaja2, Mcrip2, Suclg1, Psma6, Nit2, Mtx2, Acsl3, Pef1, Use1, Ndufa3, Atp6v0e2, Ran, Cxcl11, Nherf1, Cryz, G3bp2, Dusp11, Calml4, Gstp1, Zfp354a, Slco1a1, Acaa2,
Tprkb, Serf2, Derl1, Atp1b1, Dram2, Cand1, Amfr, Galnt11, Rps10, Nlgn2, Selenof, Hspbap1, Bkgd, Erlin1, Nrep, Gsta2, Atp5mf, Tomm20, Mgp, Tm9sf2, Mrpl16, Gdi2, Snx2, Kdelr2, Bckdhb,
Cldnd1, Resf1, Prdx1, Acads, Fbxw5, Ppp1r36, Gbe1, Ndufb5, Itm2c, Rps20, Rps6, Gatm, Cpeb4, Nfib, Mtarc2, Btf3, Exosc5, Sat2, Tagln2, Apoe, Ranbp9, Ctsl, Cnn3, Park7, Ndufs2,
Mgst1, Uhrf2

Down-regulated or lower (222):
Atp2b1, Abhd14b, Rhot1, RT1-Da, Gars1, Sdcbp, Ctbp1, Ndufs7, Rack1, Larp4b, H2az2, C13h1orf116, Slc6a8, Immt, Taldo1, Sc5d, G6pc1, Cd63, Slc22a2, Hmgn1, Eef2, Ndufb11, Maf, Agpat1, Chd4,
Mbd3, Micos10, Hao2, Espn, Copz1, Ube2b, Pttg1ip, Cux1-ps1, Calb1, Hmga2, Stat3, Ip6k1, Fyttd1, Adi1, Pccb, Snx3, Fbxo9, Atrnl1, Kctd6, Ppp2ca, Tle5, Slc2a1, Prkar2a, Glmp, Lrp2,
Sparc, Chst10, Plcg1, Cryab, Ccdc47, Osbpl9, Acly, Esd, Ddx6, Atp5f1d, Ctdsp1, Tmem50b, RGD1564906, Grhpr, Rpl6, Tcp1, Puf60, Vdac2, Nptxr, C13h1orf115, Hbs1l, Adora3, Lamp1, Ppp2r1b, Prdx2,
Tns1, Gc, Rab11fip5, Calm3, Flna, Mrfap1, Smpd1, Wsb2, Slc38a2, Camk2n1, Tardbp, Cyb5a, Eif4g2, Xylb, Tmem50a, Rpl10, Degs1, Tff3, Cfl1, Sumo3, Slc48a1, Mpc1, Epcam, Mkln1, C1h19orf12,
Rnls, Psmd2, Tmed9, Pole4, Pgk1, Cisd3, Gda, Haao, Sft2d1, Rnf10, Atp1b3, Bckdk, Akr1a1, Rere, Sptbn1, Popdc2, Dio1, Hk1, Idh3g, Gnb1, Akr7a3, Rps19, Dcxr, Pip5k1c, Slc25a3,
Clp1, RGD1561181, Ak3, Nit1, Lars1, Slc6a18, Fmo1, Atp5mc3, Pex39, Spp2, Cox5a, Rtl8a, Atp5po, Csde1, Pck1, Slc25a10, Gstt3, Prph, Pitpnb, Myh9, Kank1, Tceal9, Atp6ap2, Cdc42, Mpp1,
Hsbp1, Fads1, Sert1, Acy1, Dpp7, Lgals3bp, Ldha, Col4a1, Ndufaf8, Cnpy3, Sostdc1, Slc4a4, Ezr, Plpp3, Igsf11, Sf3b2, Atp5pb, Cops9, Lman1, Nedd4, Samm50, Tpt1, Ndufb10, Serping1, Mogs,
Atp6v1a, Cbx6, Rap1gap, Gabarap, Uckl1, Psmd3, Nlrp6, Prps1, Pgam1, Rnf5, Msl2, Banf1, Stmn1, Dpp4, Sdhb, Glod5, Cxxc5, Rpl10a, Snw1, Ap2m1, Coa5, Ubqln4, Hcfc1r1, Crtap, Tubb5,
Slc17a5, Cd74, Fh, Cdc5l, Cela1, Furin, Tln1, LOC103690178, Khk, Palm2akap2, Nr2f2, Jade1, Slc3a1, Rraga, Wfdc2, Hand1, Tmem176a, Slc25a30, Ltbp4, Tpcn1, Tpp1, Pnp
